Organism: Homo sapiens
Source: Harmonizome dataset Carcinogenome Chemical Perturbation Carcinogenicity Signatures
Set type: small molecule perturbation
Association: gene-small molecule perturbation associations by differential expression of gene following small molecule perturbation
Measurement: gene expression by L1000 assay

Increased expression (14):
- MYL9 (myosin light chain 9)
- FBXL12 (F-box and leucine rich repeat protein 12)
- TPM1 (tropomyosin 1)
- CNPY3 (canopy FGF signaling regulator 3)
- HBA1 (hemoglobin subunit alpha 1)
- YIPF3 (Yip1 domain family member 3)
- RGS2 (regulator of G protein signaling 2)
- SLC25A4 (solute carrier family 25 member 4)
- FHL2 (four and a half LIM domains 2)
- ABCC10 (ATP binding cassette subfamily C member 10)
- LRP10 (LDL receptor related protein 10)
- RTL8C (retrotransposon Gag like 8C)
- SNX11 (sorting nexin 11)
- ZNF266 (zinc finger protein 266)

Decreased expression (33):
- ENOPH1 (enolase-phosphatase 1)
- CDKN1B (cyclin dependent kinase inhibitor 1B)
- CCNB2 (cyclin B2)
- KIF20A (kinesin family member 20A)
- UBE2C (ubiquitin conjugating enzyme E2 C)
- PTPRK (protein tyrosine phosphatase receptor type K)
- NLRP4 (NLR family pyrin domain containing 4)
- CDKN3 (cyclin dependent kinase inhibitor 3)
- LBR (lamin B receptor)
- BIRC5 (baculoviral IAP repeat containing 5)
- HIRIP3 (HIRA interacting protein 3)
- PSMG1 (proteasome assembly chaperone 1)
- MELK (maternal embryonic leucine zipper kinase)
- MAD2L1 (mitotic arrest deficient 2 like 1)
- FBXO5 (F-box protein 5)
- HMGB2 (high mobility group box 2)
- PBK (PDZ binding kinase)
- CCNA2 (cyclin A2)
- SOAT2 (sterol O-acyltransferase 2)
- ASF1A (anti-silencing function 1A histone chaperone)
- RACGAP1 (Rac GTPase activating protein 1)
- CDK1 (cyclin dependent kinase 1)
- COPS4 (COP9 signalosome subunit 4)
- ASF1B (anti-silencing function 1B histone chaperone)
- CCNB1 (cyclin B1)
- KIF14 (kinesin family member 14)
- LPGAT1 (lysophosphatidylglycerol acyltransferase 1)
- KIF18A (kinesin family member 18A)
- CRK (CRK proto-oncogene, adaptor protein)
- DONSON (DNA replication fork stabilization factor DONSON)
- KIF4A (kinesin family member 4A)
- OIP5 (Opa interacting protein 5)
- ESD (esterase D)

Gene set: CRCGN015_MCF10A_48H:P21
spironolactone 11.24 um perturbation at 48 h in MCF10A (Carcinogenome)
